Gene list: RAC3
Species: Homo sapiens
Database: Harmonizome dataset CM4AI KOLF21J CRISPRi Gene Perturbation Atlas
Description: ras-related C3 botulinum toxin substrate 3 (rho family, small GTP binding protein Rac3). The protein encoded by this gene is a GTPase which belongs to the RAS superfamily of small GTP-binding proteins. Members of this superfamily appear to regulate a diverse array of cellular events, including the control of cell growth, cytoskeletal reorganization, and the activation of protein kinases. [provided by RefSeq, Jul 2008] (NCBI Entrez Gene Database, 5881)
Set type: gene perturbation
Association: gene-gene perturbation associations by differential expression of gene A following perturbation of gene B
Measurement: gene expression by RNA-seq

Increased expression (213):
ZBTB16, CELA3B, ARHGEF15, SLC9C2, UNC45B, ADGB, ABCG5, TDRD1, LRRC10B, CRIP1, LYNX1, CACNA1A, WNT3A, SSTR1, KRT20, DDO, PCDHGB3, TNFSF15, CXorf65, PAX6, MUC22, HBM, CRYGN, PASD1, CACNG3,
NLRP6, RAB7B, PLA2G1B, ANGPTL5, SDSL, HEPN1, APOA5, GPT, SOST, MYO1A, HLA-DPA1, PODNL1, CRYAA, SPMIP11, EVPL, GAD1, SMCO3, LHB, CD160, TEKTL1, SPATS1, PTH1R, PCDHGA9, HBG2, CD300LF,
POM121L2, RPS5, RAB36, DERPC, GMCL2, GK3, SPATA31H1, CIMIP2C, NOTCH2NLB, CTXND1, MYMK, CIBAR2, PCARE, MSANTD5, XKR3, OR52E5, CATSPER3, NXPE1, IL15RA, CES1, LOX, LRRD1, CHRNG, SCG2, CACNA1S,
NHLRC4, TLR9, SYT15, RBPMS, CLEC17A, S100G, CDKN2A, FOXI2, PIWIL1, SH3TC2, ZFP57, B4GALNT2, PKDREJ, TRADD, WFDC9, UTS2R, HMGB4, LEUTX, ITGB3, TAS2R50, SERPINB4, PCP2, CCDC70, CRYBB2, RESP18,
UBQLN3, CNGB1, QRFP, TAF7L, SPEF2, GPR61, CTSS, PATE4, VWA7, DMRT2, FAM135B, AGXT2, CD27, MOG, TTC9B, SIRPG, CCDC27, POU2AF1, IL36R, PAGE4, EOMES, RIIAD1, TMIGD3, TBC1D28, CD8A,
SCNN1D, GCNT3, ELP6, ACKR2, ITIH2, ERP27, PSORS1C1, NT5DC4, POTEI, POTEA, KMO, TG, DRC1, CCL27, SLC17A3, STMND1, GOLGA8K, GP1BB, APOF, SLC32A1, GOLGA8N, NBPF8, RORC, MAGEB17, PHOX2A,
TLE6, MDN1, TMIE, LEF1, HIPK4, CNTF, C2CD2, OSGIN1, EIF3CL, PLCG2, APAF1, TMEM45B, SYNGAP1, SLC25A29, LIAS, HS6ST3, SLC22A25, SRL, IL1R1, ZAN, DDX41, CD80, RAB38, C1orf122, RNF208,
AADACL3, DCLK3, WFDC6, PCDHGA7, C20orf203, IRAK1BP1, BHLHE40, PLAAT3, CYP20A1, SLC6A12, AIFM3, ORC2, ANGPTL4, FOXI3, ZNF443, ZNF180, SLC5A4, ATG16L2, TMEM40, CIMAP2, C1orf146, KLHL10, RPS11, GNAI3, UBR3,
ZXDC, SPATA20, RREB1, ZGRF1, COPG2, NABP2, ODAD3, NFE2L2, RELB, MCCC2, ZNF394, SFRP1, CHCHD4

Decreased expression (97):
- MYH3 (myosin heavy chain 3)
- CA7 (carbonic anhydrase 7)
- GYS2 (glycogen synthase 2)
- CHRNB3 (cholinergic receptor nicotinic beta 3 subunit)
- PANO1 (proapoptotic nucleolar protein 1)
- FGF9 (fibroblast growth factor 9)
- TMEM86B (transmembrane protein 86B)
- PRSS53 (serine protease 53)
- CPO (carboxypeptidase O)
- AKR1B15 (aldo-keto reductase family 1 member B15)
- KCNS1 (potassium voltage-gated channel modifier subfamily S member 1)
- ARR3 (arrestin 3)
- MUC5B (mucin 5B, oligomeric mucus/gel-forming)
- VSTM2A (V-set and transmembrane domain containing 2A)
- FRG2C (FSHD region gene 2 family member C)
- CYP2C8 (cytochrome P450 family 2 subfamily C member 8)
- MIOS (meiosis regulator for oocyte development)
- TUBA4B (tubulin alpha 4b)
- HAL (histidine ammonia-lyase)
- CYP2F1 (cytochrome P450 family 2 subfamily F member 1)
- DMP1 (dentin matrix acidic phosphoprotein 1)
- IZUMO1 (izumo sperm-oocyte fusion 1)
- ACP7 (acid phosphatase 7, tartrate resistant (putative))
- MS4A6E (membrane spanning 4-domains A6E)
- PDE6C (phosphodiesterase 6C)
- GOLGA6B (golgin A6 family member B)
- XIRP2 (xin actin binding repeat containing 2)
- CASQ1 (calsequestrin 1)
- RIBC1 (RIB43A domain with coiled-coils 1)
- ENTPD3 (ectonucleoside triphosphate diphosphohydrolase 3)
- SIDT1 (SID1 transmembrane family member 1)
- KLHDC8A (kelch domain containing 8A)
- CYS1 (cystin 1)
- H4C6 (H4 clustered histone 6)
- SMARCD2 (SWI/SNF related BAF chromatin remodeling complex subunit D2)
- RMI2 (RecQ mediated genome instability 2)
- CUEDC1 (CUE domain containing 1)
- SAMD4B (sterile alpha motif domain containing 4B)
- CLTC (clathrin heavy chain)
- SEMA7A (semaphorin 7A (JohnMiltonHagen blood group))
- BGN (biglycan)
- MOB3B (MOB kinase activator 3B)
- WFDC2 (WAP four-disulfide core domain 2)
- ECE2 (endothelin converting enzyme 2)
- MED18 (mediator complex subunit 18)
- SNURF (SNRPN upstream open reading frame)
- IL13RA1 (interleukin 13 receptor subunit alpha 1)
- HES1 (hes family bHLH transcription factor 1)
- SPRED2 (sprouty related EVH1 domain containing 2)
- ZSCAN2 (zinc finger and SCAN domain containing 2)
- U2AF1 (U2 small nuclear RNA auxiliary factor 1)
- COL8A2 (collagen type VIII alpha 2 chain)
- ZNF25 (zinc finger protein 25)
- ERBIN (erbb2 interacting protein)
- DDX54 (DEAD-box helicase 54)
- TADA2B (transcriptional adaptor 2B)
- ANO4 (anoctamin 4)
- GLS2 (glutaminase 2)
- IFI35 (interferon induced protein 35)
- TRPC6 (transient receptor potential cation channel subfamily C member 6)
- ZDHHC17 (zDHHC palmitoyltransferase 17)
- RTN2 (reticulon 2)
- ACOXL (acyl-CoA oxidase like)
- KIAA1328 (KIAA1328)
- AIM2 (absent in melanoma 2)
- HIC2 (HIC ZBTB transcriptional repressor 2)
- TP53I3 (tumor protein p53 inducible protein 3)
- NPL (N-acetylneuraminate pyruvate lyase)
- ZBED8 (zinc finger BED-type containing 8)
- FAM50B (family with sequence similarity 50 member B)
- ELAC2 (elaC ribonuclease Z 2)
- PALLD (palladin, cytoskeletal associated protein)
- METAP2 (methionyl aminopeptidase 2)
- TRIM56 (tripartite motif containing 56)
- CPXM2 (carboxypeptidase X, M14 family member 2)
- SOD2 (superoxide dismutase 2)
- DCK (deoxycytidine kinase)
- DPP10 (dipeptidyl peptidase like 10)
- C12orf56 (chromosome 12 open reading frame 56)
- NPRL2 (NPR2 like, GATOR1 complex subunit)
- RAC3 (Rac family small GTPase 3)
- FST (follistatin)
- DDX31 (DEAD-box helicase 31)
- ANAPC7 (anaphase promoting complex subunit 7)
- NODAL (nodal growth differentiation factor)
- SNAPC1 (small nuclear RNA activating complex polypeptide 1)
- HABP4 (hyaluronan binding protein 4)
- ADA2 (adenosine deaminase 2)
- RMDN3 (regulator of microtubule dynamics 3)
- PPP1R2 (protein phosphatase 1 regulatory inhibitor subunit 2)
- MITF (melanocyte inducing transcription factor)
- LANCL1 (LanC like glutathione S-transferase 1)
- PTRH2 (peptidyl-tRNA hydrolase 2)
- SLC25A28 (solute carrier family 25 member 28)
- DALRD3 (DALR anticodon binding domain containing 3)
- CEP192 (centrosomal protein 192)
- CDK7 (cyclin dependent kinase 7)
